Screen: Negative regulators of BMP-2 signaling pathway in HEK-293, Bone morphogenetic protein 2 (BMP-2)
Species: Homo sapiens
Database: BioGRID ORCS
Description: Cells with high reporter expression should be those in which the sgRNA targeted an inhibitor of the BMP pathway.
Cells: HEK-293 (Embryonic Kidney Cell Line)
Setup: Ligand Exposure, 8 Days, Bone morphogenetic protein 2 (BMP-2)
Phenotype: regulation of signal transduction phenotype
Library: CRISPRn (Zavolan, 2017) (CRISPRn, knockout, Cas9)
Format: Pool, phenotype screen
Genes scored: 18671
Analysis: RSA
Hit criterion: Score.1 (Log10 (p-value)) < -4.0
Study: Riba A (2017), PMID 28215525

Hits (176):
- BAMBI: Log10 (p-value) -14.4
- AP2S1: Log10 (p-value) -10.5
- SMAD7: Log10 (p-value) -9.94
- DNM2 (dynamin 2): Log10 (p-value) -9.53
- SGF29: Log10 (p-value) -9.51
- AP2M1 (adaptor related protein complex 2 subunit mu 1): Log10 (p-value) -9.39
- LEMD3: Log10 (p-value) -9.22
- BTBD7 (BTB domain containing 7): Log10 (p-value) -9.04
- CUL3: Log10 (p-value) -9.02
- SMAD6: Log10 (p-value) -8.74
- ANKRD17: Log10 (p-value) -8.51
- VPS37A (VPS37A subunit of ESCRT-I): Log10 (p-value) -7.93
- VTA1: Log10 (p-value) -7.91
- ENY2: Log10 (p-value) -7.87
- ATP6V1F (ATPase H+ transporting V1 subunit F): Log10 (p-value) -7.82
- CTDSPL2: Log10 (p-value) -7.8
- PIK3C3: Log10 (p-value) -7.6
- ATG9A (autophagy related 9A): Log10 (p-value) -7.6
- SUZ12: Log10 (p-value) -7.59
- NELFA: Log10 (p-value) -7.46
- HECTD1: Log10 (p-value) -7.35
- RBBP4: Log10 (p-value) -7.34
- ATP6V0C: Log10 (p-value) -7.32
- YTHDF2: Log10 (p-value) -7.15
- ATN1 (atrophin 1): Log10 (p-value) -7.11
- CSNK2B: Log10 (p-value) -6.96
- SUPT20H: Log10 (p-value) -6.94
- OGA: Log10 (p-value) -6.79
- EZH2 (enhancer of zeste 2 polycomb repressive complex 2 subunit): Log10 (p-value) -6.79
- NAA35: Log10 (p-value) -6.78
- MIB1: Log10 (p-value) -6.68
- SBDS: Log10 (p-value) -6.67
- ELAC2: Log10 (p-value) -6.61
- KLHL20: Log10 (p-value) -6.51
- ASF1A: Log10 (p-value) -6.46
- METTL3: Log10 (p-value) -6.42
- HM13: Log10 (p-value) -6.41
- UNC5B: Log10 (p-value) -6.2
- EIF4A1: Log10 (p-value) -6.12
- NELFCD (negative elongation factor complex member C/D): Log10 (p-value) -6.08
- ADNP: Log10 (p-value) -6.05
- ATP6V1A (ATPase H+ transporting V1 subunit A): Log10 (p-value) -6.04
- HSPA14: Log10 (p-value) -6.03
- MRPS26: Log10 (p-value) -5.98
- MRPL14: Log10 (p-value) -5.89
- GTF2H5: Log10 (p-value) -5.89
- PAXIP1: Log10 (p-value) -5.87
- FKBPL: Log10 (p-value) -5.79
- TMEM208: Log10 (p-value) -5.77
- H1-4: Log10 (p-value) -5.71
- SAMD1: Log10 (p-value) -5.7
- RCC1L: Log10 (p-value) -5.66
- P4HB: Log10 (p-value) -5.65
- MYLK2: Log10 (p-value) -5.61
- SOD2: Log10 (p-value) -5.56
- H1-2: Log10 (p-value) -5.44
- ATP6V1B2: Log10 (p-value) -5.42
- L3MBTL3: Log10 (p-value) -5.37
- DDX49: Log10 (p-value) -5.36
- CTDNEP1: Log10 (p-value) -5.3
- BECN1: Log10 (p-value) -5.29
- WIPI2: Log10 (p-value) -5.27
- HTR1B: Log10 (p-value) -5.24
- HNRNPA1: Log10 (p-value) -5.24
- RAMAC: Log10 (p-value) -5.21
- CCAR1 (cell division cycle and apoptosis regulator 1): Log10 (p-value) -5.19
- MRPL12: Log10 (p-value) -5.13
- TRPC4AP: Log10 (p-value) -5.12
- CYLD: Log10 (p-value) -5.11
- GRSF1: Log10 (p-value) -5.09
- TMEM151B: Log10 (p-value) -5.05
- ATP5MF: Log10 (p-value) -5.05
- TRAF3: Log10 (p-value) -5.05
- VMA22: Log10 (p-value) -5.04
- SIAH1: Log10 (p-value) -5.04
- RCOR1 (REST corepressor 1): Log10 (p-value) -5.02
- FKBP1A: Log10 (p-value) -5.01
- PPIL1: Log10 (p-value) -4.97
- FNTB: Log10 (p-value) -4.96
- RNF103-CHMP3: Log10 (p-value) -4.96
- HIRA: Log10 (p-value) -4.96
- PRRC2A (proline rich coiled-coil 2A): Log10 (p-value) -4.94
- ARRB2: Log10 (p-value) -4.91
- NCOA3: Log10 (p-value) -4.86
- RALGAPB: Log10 (p-value) -4.86
- PAPOLA: Log10 (p-value) -4.85
- ZNF777: Log10 (p-value) -4.85
- ATG5: Log10 (p-value) -4.82
- FRYL: Log10 (p-value) -4.81
- TRIM39-RPP21: Log10 (p-value) -4.8
- METTL14: Log10 (p-value) -4.8
- NAA25: Log10 (p-value) -4.78
- KAT14: Log10 (p-value) -4.77
- PSMC5: Log10 (p-value) -4.75
- SEPSECS: Log10 (p-value) -4.74
- UQCC1: Log10 (p-value) -4.72
- AHCY: Log10 (p-value) -4.71
- RARS2: Log10 (p-value) -4.71
- ZNF217: Log10 (p-value) -4.71
- HSPA13 (heat shock protein family A (Hsp70) member 13): Log10 (p-value) -4.7
- FASTKD5: Log10 (p-value) -4.65
- SMG7: Log10 (p-value) -4.63
- SOX12: Log10 (p-value) -4.61
- ZFX: Log10 (p-value) -4.6
- MRPL57: Log10 (p-value) -4.56
- ASXL1: Log10 (p-value) -4.56
- QRSL1: Log10 (p-value) -4.55
- MRPL55: Log10 (p-value) -4.55
- CLPS: Log10 (p-value) -4.55
- POFUT1: Log10 (p-value) -4.55
- PRPF39: Log10 (p-value) -4.53
- KLHDC3: Log10 (p-value) -4.53
- ARHGAP40: Log10 (p-value) -4.51
- SRF: Log10 (p-value) -4.5
- MRPS16: Log10 (p-value) -4.49
- BAG2: Log10 (p-value) -4.47
- HGS: Log10 (p-value) -4.47
- SALL4: Log10 (p-value) -4.46
- SYVN1: Log10 (p-value) -4.45
- UBE2D3: Log10 (p-value) -4.45
- CHD4: Log10 (p-value) -4.45
- NDUFAF7: Log10 (p-value) -4.44
- SERINC1: Log10 (p-value) -4.4
- PSMA1: Log10 (p-value) -4.4
- SMPD4: Log10 (p-value) -4.4
- SP1: Log10 (p-value) -4.39
- SMURF1: Log10 (p-value) -4.38
- AP2B1: Log10 (p-value) -4.38
- EXOSC1: Log10 (p-value) -4.38
- H4C12: Log10 (p-value) -4.37
- H4C11: Log10 (p-value) -4.37
- MRPL18: Log10 (p-value) -4.36
- TUFM: Log10 (p-value) -4.36
- TXNRD1: Log10 (p-value) -4.36
- DDI2: Log10 (p-value) -4.35
- INTS10: Log10 (p-value) -4.35
- PRELID3B: Log10 (p-value) -4.33
- TAF7: Log10 (p-value) -4.33
- PDS5B: Log10 (p-value) -4.3
- BCLAF1: Log10 (p-value) -4.29
- FAM135A: Log10 (p-value) -4.27
- B3GNT2: Log10 (p-value) -4.25
- NSMCE3: Log10 (p-value) -4.24
- MARS2: Log10 (p-value) -4.23
- EIF3E: Log10 (p-value) -4.21
- MRGBP: Log10 (p-value) -4.2
- TFAP2A: Log10 (p-value) -4.2
- LARS2: Log10 (p-value) -4.19
- TMEM120A: Log10 (p-value) -4.18
- H1-1: Log10 (p-value) -4.18
- UQCC2: Log10 (p-value) -4.18
- MRPS5: Log10 (p-value) -4.17
- XKR7: Log10 (p-value) -4.17
- DHX35: Log10 (p-value) -4.16
- TGFBR1: Log10 (p-value) -4.15
- SEC11A: Log10 (p-value) -4.15
- CHMP6: Log10 (p-value) -4.14
- CARNMT1: Log10 (p-value) -4.13
- AZGP1: Log10 (p-value) -4.12
- ACOXL: Log10 (p-value) -4.12
- MRPS33: Log10 (p-value) -4.11
- TMC6: Log10 (p-value) -4.1
- TRNAU1AP: Log10 (p-value) -4.09
- PPIL2: Log10 (p-value) -4.09
- C20orf173: Log10 (p-value) -4.08
- MMS19: Log10 (p-value) -4.08
- SMC5: Log10 (p-value) -4.08
- SPATA2: Log10 (p-value) -4.07
- B4GALT3 (beta-1,4-galactosyltransferase 3): Log10 (p-value) -4.05
- AHR: Log10 (p-value) -4.05
- MRPL2: Log10 (p-value) -4.05
- NCOA6: Log10 (p-value) -4.03
- SREBF2: Log10 (p-value) -4.02
- PSME3: Log10 (p-value) -4.02
- U2AF2: Log10 (p-value) -4.01
- MYO6: Log10 (p-value) -4
